CRCGN017_MCF10A.TP53.M_24H:N11
Homo sapiens, Harmonizome dataset Carcinogenome Chemical Perturbation Carcinogenicity Signatures

griseofulvin 33.52 um perturbation at 24 h in MCF10A.TP53.M (Carcinogenome)

Set type: small molecule perturbation
Association: gene-small molecule perturbation associations by differential expression of gene following small molecule perturbation
Measurement: gene expression by L1000 assay

Increased expression (58):
- CXCL2 (C-X-C motif chemokine ligand 2)
- H2BC12 (H2B clustered histone 12)
- TRIB1 (tribbles pseudokinase 1)
- C2CD2 (C2 calcium dependent domain containing 2)
- KCTD5 (potassium channel tetramerization domain containing 5)
- ADO (2-aminoethanethiol dioxygenase)
- RELB (RELB proto-oncogene, NF-kB subunit)
- DUSP11 (dual specificity phosphatase 11)
- PWP2 (PWP2 small subunit processome component)
- RGS2 (regulator of G protein signaling 2)
- H2BC9 (H2B clustered histone 9)
- RBM28 (RNA binding motif protein 28)
- ZNF180 (zinc finger protein 180)
- CCR2 (C-C motif chemokine receptor 2)
- CIAO3 (cytosolic iron-sulfur assembly component 3)
- COMP (cartilage oligomeric matrix protein)
- TMEM204 (transmembrane protein 204)
- H1-2 (H1.2 linker histone, cluster member)
- RBM22 (RNA binding motif protein 22)
- YTHDF1 (YTH N6-methyladenosine RNA binding protein F1)
- SLC39A14 (solute carrier family 39 member 14)
- DUSP5 (dual specificity phosphatase 5)
- DNTTIP2 (deoxynucleotidyltransferase terminal interacting protein 2)
- TNIP1 (TNFAIP3 interacting protein 1)
- CERS2 (ceramide synthase 2)
- H2AC6 (H2A clustered histone 6)
- BIRC3 (baculoviral IAP repeat containing 3)
- SLC37A4 (solute carrier family 37 member 4)
- TPD52L2 (TPD52 like 2)
- AGPAT5 (1-acylglycerol-3-phosphate O-acyltransferase 5)
- LAP3 (leucine aminopeptidase 3)
- RHOG (ras homolog family member G)
- CSF2 (colony stimulating factor 2)
- TAF5 (TATA-box binding protein associated factor 5)
- CX3CR1 (C-X3-C motif chemokine receptor 1)
- RUBCN (rubicon autophagy regulator)
- POLR1G (RNA polymerase I subunit G)
- ABCA3 (ATP binding cassette subfamily A member 3)
- THAP1 (THAP domain containing 1)
- TNFRSF11A (TNF receptor superfamily member 11a)
- RASIP1 (Ras interacting protein 1)
- GATA3 (GATA binding protein 3)
- AUNIP (aurora kinase A and ninein interacting protein)
- PKIG (cAMP-dependent protein kinase inhibitor gamma)
- GALP (galanin like peptide)
- MIMS2 (mitochondrial inner membrane structural 2)
- TRAPPC4 (trafficking protein particle complex subunit 4)
- H2BC4 (H2B clustered histone 4)
- MX1 (MX dynamin like GTPase 1)
- RPAP3 (RNA polymerase II associated protein 3)
- GIMAP4 (GTPase, IMAP family member 4)
- MED17 (mediator complex subunit 17)
- GPATCH1 (G-patch domain containing 1)
- VRK2 (VRK serine/threonine kinase 2)
- SH2B3 (SH2B adaptor protein 3)
- ERCC6L (ERCC excision repair 6 like DNA helicase)
- HMOX1 (heme oxygenase 1)
- MTFR1 (mitochondrial fission regulator 1)

Decreased expression (64):
ADH5, NLRP4, TARBP1, GALE, CRTAP, ITGAE, CHIC2, CD58, CDK4, TSPAN4, MRPS16, UQCR10, KRCC1, WASHC3, NUSAP1, ATRAID, PPIC, COXFA4, CETN3, MYL6B, UQCRQ, RPA3, ATP5PF, BLOC1S1, ATP5MF,
NDUFS4, FIS1, NIPSNAP1, PSME1, ATP5PD, GNAS, NDUFB1, PLTP, COG4, TRAPPC2L, FBXO34, COX7B, IARS2, CD81, DECR1, UQCR11, RPL10A, ATP5PO, ACBD4, SREBF2, HADH, DNM1, COX5B, ADH7, TCTN1,
ZMYM2, ST6GALNAC2, ACY1, TMA7, GDF15, ACTR1B, ITM2B, HOXB3, TP53, H3-3A, TSPAN31, PPA2, FKBP3, RUSF1
